Set: LJP005 BT20 24H-GSK-1059615-1.11
Species: Homo sapiens
Database: Enrichr library LINCS L1000 Chem Pert
Set type: genes differentially expressed after treatment with a drug or compound
Resource: https://clue.io/

Up-regulated or higher (81):
SGK1, CFB, FST, RNASE6, MAN2B1, CXCL3, GPR137B, SERPINA1, ANKRD10, CP, RGL1, PLEKHF2, TRIM22, LGALS8, MT1F, ELOVL2, KLF9, SELENOP, ENPP2, VAV3, GPNMB, RTN2, KLHDC2, CDK19, ST6GALNAC2,
TCF4, IFI16, H2BC5, AZGP1, APOA2, LYZ, TXNIP, YPEL5, NMU, CCNG2, H1-2, ANPEP, GSDMB, C6orf62, FOXN3, HMGCS2, MT1X, GCC2, SERPINF1, CFLAR, APOB, RNF103, TSC22D3, SLC2A10, F13A1,
CCDC28A, BCL6, AHSG, ABCA1, BLNK, PIK3IP1, UGT2B28, CYTH1, NUAK1, SAT1, TRPS1, CTSB, PPARD, TMT1A, GLUL, TMSB15A, WDTC1, SWAP70, TFF1, RAD9A, OXTR, CEMIP, SPOCK1, TMEM158, ERBB3,
INSR, NIBAN1, SOX4, TGIF1, H2AC6, TF

Down-regulated or lower (47):
ASCL1, PGM1, COTL1, CDK4, MCM3, PRMT1, NPM1, CAPN2, TYMS, SLPI, AK1, DTL, PALLD, MALL, MYL9, C1QBP, TFRC, PKM, PFKP, LAPTM4B, MATN2, SFN, PSMG1, CCND1, LIMCH1,
RANBP1, CCT2, ATP1B1, TIMM8B, TPM1, AKR1B1, ALDOA, NPR3, ANXA3, GPI, ATF5, HSPD1, ENO1, CSE1L, AK2, KRT7, CSRP1, RBM3, MYBL2, HPRT1, MCM6, PCBD1
